# BML-286

Organism: Homo sapiens
Source: Harmonizome dataset LINCS L1000 CMAP Chemical Perturbation Consensus Signatures
Set type: small molecule perturbation
Association: gene-small molecule associations by differential expression of gene following small molecule perturbation
Measurement: gene expression by L1000 assay

Increased expression (2):
PLSCR1, MTA1

Decreased expression (1):
NVL
